Organism: Homo sapiens
Source: Enrichr library LINCS L1000 Chem Pert
Set type: genes differentially expressed after treatment with a drug or compound
Resource: https://clue.io/

Up-regulated or higher (42):
- AP2S1 (adaptor related protein complex 2 subunit sigma 1)
- DTX2 (deltex E3 ubiquitin ligase 2)
- VIPAS39 (VPS33B interacting protein, apical-basolateral polarity regulator, spe-39 homolog)
- ITGB5 (integrin subunit beta 5)
- NPRL3 (NPR3 like, GATOR1 complex subunit)
- ALDH4A1 (aldehyde dehydrogenase 4 family member A1)
- NR0B2 (nuclear receptor subfamily 0 group B member 2)
- LMX1B (LIM homeobox transcription factor 1 beta)
- MARS1 (methionyl-tRNA synthetase 1)
- ARL6IP4 (ARF like GTPase 6 interacting protein 4)
- IL16 (interleukin 16)
- IGHM (immunoglobulin heavy constant mu)
- CLCNKB (chloride voltage-gated channel Kb)
- IL13RA1 (interleukin 13 receptor subunit alpha 1)
- MOG (myelin oligodendrocyte glycoprotein)
- TAFAZZIN (tafazzin, phospholipid-lysophospholipid transacylase)
- TGM1 (transglutaminase 1)
- MAPKBP1 (mitogen-activated protein kinase binding protein 1)
- SLC27A3 (solute carrier family 27 member 3)
- CA14 (carbonic anhydrase 14)
- ASRGL1 (asparaginase and isoaspartyl peptidase 1)
- MBNL1 (muscleblind like splicing regulator 1)
- TM4SF1 (transmembrane 4 L six family member 1)
- P2RY13 (purinergic receptor P2Y13)
- PAH (phenylalanine hydroxylase)
- OTOF (otoferlin)
- RB1 (RB transcriptional corepressor 1)
- ZNF493 (zinc finger protein 493)
- XRCC4 (X-ray repair cross complementing 4)
- TBX10 (T-box transcription factor 10)
- L1CAM (L1 cell adhesion molecule)
- DAP (death associated protein)
- BRD3OS (BRD3 opposite strand)
- H2BC8 (H2B clustered histone 8)
- CDH3 (cadherin 3)
- LILRB3 (leukocyte immunoglobulin like receptor B3)
- PCLAF (PCNA clamp associated factor)
- CHAC1 (ChaC glutathione specific gamma-glutamylcyclotransferase 1)
- DBH (dopamine beta-hydroxylase)
- SOS2 (SOS Ras/Rho guanine nucleotide exchange factor 2)
- NR0B1 (nuclear receptor subfamily 0 group B member 1)
- AKAP13 (A-kinase anchoring protein 13)

Down-regulated or lower (40):
- CEP85 (centrosomal protein 85)
- ESS2 (ess-2 spliceosome associated protein)
- TATDN2 (TatD DNase domain containing 2)
- ATXN2L (ataxin 2 like)
- GOLPH3 (golgi phosphoprotein 3)
- ATP6V0A2 (ATPase H+ transporting V0 subunit a2)
- APOOL (apolipoprotein O like)
- HCG4B (HLA complex group 4B)
- CATSPERG (catsper channel auxiliary subunit gamma)
- DENR (density regulated re-initiation and release factor)
- CSN2 (casein beta)
- HSPG2 (heparan sulfate proteoglycan 2)
- CCL18 (C-C motif chemokine ligand 18)
- BCAP29 (B cell receptor associated protein 29)
- BDH2 (3-hydroxybutyrate dehydrogenase 2)
- FBXO38 (F-box protein 38)
- CD24 (CD24 molecule)
- RNF34 (ring finger protein 34)
- DRD1 (dopamine receptor D1)
- ALPL (alkaline phosphatase, biomineralization associated)
- H3C11 (H3 clustered histone 11)
- FN1 (fibronectin 1)
- CCDC33 (coiled-coil domain containing 33)
- ADI1 (acireductone dioxygenase 1)
- CAV1 (caveolin 1)
- CCNF (cyclin F)
- SGCB (sarcoglycan beta)
- IL17RC (interleukin 17 receptor C)
- FMO2 (flavin containing dimethylaniline monoxygenase 2)
- ABCC3 (ATP binding cassette subfamily C member 3)
- ABCD1 (ATP binding cassette subfamily D member 1)
- ARFIP1 (ARF interacting protein 1)
- MRPL11 (mitochondrial ribosomal protein L11)
- CD55 (CD55 molecule (Cromer blood group))
- IPO13 (importin 13)
- CLDN7 (claudin 7)
- CCDC25 (coiled-coil domain containing 25)
- DIMT1 (DIM1 rRNA methyltransferase and ribosome maturation factor)
- FXR1 (FMR1 autosomal homolog 1)
- CGREF1 (cell growth regulator with EF-hand domain 1)

Set: CPC009 HA1E 6H-BRD-A11095214-10.0
